Organism: Homo sapiens
Source: DSigDB
Evidence: expression signature from Connectivity Map microarrays

Up in HL60 cells (2):
LINC00273, RAD23B

Down in MCF7 cells (1):
- CFDP1 (chromatin remodeling protein CFDP1)

Compound: alverine
